ROCK1 knockdown 96h HT29
Homo sapiens, Enrichr library L1000 Kinase and GPCR Perturbations

Set type: genes differentially expressed after knockdown, knockout, mutation or overexpression of the named gene
Resource: https://clue.io/

Up-regulated or higher (300):
A4GNT, AAK1, ACRV1, ADAM22, ADCK2, ADGRV1, ALLC, AMOT, AP4E1, ARMC9, ASB7, ASCL3, ASIC3, ATM, BAIAP2L2, BBS9, BTN2A3P, C14orf93, C16orf95, C2orf42, CADPS, CASP10, CCDC30, CCDC7, CCR2,
CCR8, CEP41, CHD2, CHRNA6, CHRNB3, CLDN11, CLEC4E, CNTNAP1, CNTNAP3B, COLEC10, CRYGD, CTAGE1, CTLA4, CTNNAL1, CYLC1, DBF4B, DENND6B, DIAPH2-AS1, DIAPH3, DNAH2, DNAJC28, DNM1L, DRICH1, DZIP3, E2F2,
EDA, EEF1A1, EIF3M, ELSPBP1, EN2, F2RL3, FAABTP, FAM13C, FAM76A, FGF22, FGF23, FGFR2, FKBP15, FKBP4, FKRP, FLCN, FLJ11292, FLJ20712, FLJ21369, FMO6P, FRAS1, GABRG3, GALR1, GCFC2, GCNT4,
GFM1, GH2, GML, GNAO1, GNL3LP1, GNRHR, GOLGA1, GOLGA6A, GPATCH8, GPR50, GPX5, GREB1L, GRIN2B, GUCY2F, GYPE, HCG4B, HECW1, HFE, HOXD9, HTN3, HTR1E, IFNA10, IFNA14, IFNA16, IFNA4,
IKBKE, IL21, INE1, JAK3, KAT2A, KCNB1, KCNJ14, KCNJ5, KDM5A, KHDC4, KIAA0408, KIAA1654, KIAA1661, KIF17, KIF5C, KLHL35, KRT37, KRTAP4-7, LCOR, LENEP, LGALS13, LINC00474, LINC00574, LINC00652, LIPA,
LOC100130331, LOC100505960, LOC100507164, LOC145678, LOC284244, LOC400084, LOC441204, LYZL6, MAGEC3, MAGEL2, MAML3, MAN2A2, MAP1LC3C, MAP2K5, MAP3K12, MAU2, MBD5, MCM3AP, MFSD11, MGC2889, MINAR1, MKRN3, MPP2, MSH4, MT4,
MTCL2, MTNR1A, MTOR, MTRF1L, MYH15, MYH7B, MZF1, NACA, NEUROD4, NHERF4, NIPAL3, NOX3, NUDT7, OR10H3, OR11A1, OR12D3, OR2B2, OR2B6, OR2C1, OR2J2, OR2W1, OR3A3, OR6A2, OR7E24, PAAF1,
PAFAH2, PAN2, PCDHA2, PCDHB8, PCDHGB6, PCK2, PDC, PECR, PHC3, PIK3C3, PIWIL1, PKNOX2, PLA2G3, PLA2R1, PLCE1, PMFBP1, PPBPP2, PPIA, PRPF18, PSG11, PTPRJ, PVT1, RASGRF1, RAVER2, RFX3,
RGS7, RIC3, RNF17, RORB, RPL12, RPL19, RPL23A, RPL30, RPL35A, RPL41, RPL7, RPL7A, RPLP0, RPS10, RPS15, RPS18, RPS19, RPS20, RPS23, RPS24, RPS27A, RPS2P45, RPS3A, RRP8, RTCA,
RUNX2, S100G, SCAPER, SCN10A, SCN4A, SCN7A, SDHD, SEMA4G, SIRT4, SLC24A1, SLC25A30, SLC2A11, SLC34A1, SLC5A12, SLC5A5, SLC5A7, SMAD5-AS1, SMCP, SPAM1, SPATA31F2P, SPG21, STK10, STK38, SYN3, SYT12,
TAAR2, TAAR3P, TAAR5, TACR2, TAS2R14, TAS2R16, TAS2R4, TAS2R8, TAS2R9, TBC1D30, TECTA, TEP1, TEX15, TIMELESS, TLR8, TMEM212, TMUB2, TNNI3K, TRIM66, TRMT44, TRPC5, TRPM3, TTC12, TTC21B, TTTY2,
UBC, UCP1, URB1, USH2A, USP29, VN1R1, VPS13C, WRNIP1, WSCD2, XCR1, XKR8, ZFP2, ZIC4, ZKSCAN8, ZNF224, ZNF235, ZNF280A, ZNF287, ZNF362, ZNF391, ZNF460, ZNF518A, ZNF695, ZNF696, ZNF780B

Down-regulated or lower (300):
A4GALT, ABCB11, ABCB6, ADAM18, ADAMTS8, ADM2, ADRA1D, AGAP2, AGPAT2, AMN, ANKRD53, ANP32CP, ANTXR1, ARFIP2, ARFRP1, ARHGAP35, ARSD, ASIC2, ASIC4, ASIP, ASMTL-AS1, ATP6V1D, ATXN7L1, AURKA, AVP,
AVPR1A, BAIAP3, BCL2L10, BMP10, BMP8A, BRF1, BRSK2, C22orf46P, CA5A, CACNA1E, CACNA1F, CACNA1I, CACNG2, CACNG5, CBARP, CCDC134, CCDC40, CCDC57, CCL16, CCT8L2, CDH20, CDH8, CDKN2A-AS1, CEACAM3, CEBPB,
CENPM, CENPO, CHRD, CHRNA4, CHRNE, CLCN1, CLDN14, CLTC, CNGB1, CORT, CPLX2, CPT1A, CRYBA1, CRYBA4, CRYBB2, CRYGB, CSNK1E, DDX28, DENND1B, DKC1, DLGAP1, DLX6, DNAH17, DOC2B, DOHH,
DPF1, DTNB, DUX1, DUX4L8, EEF1AKMT2, EGFR, ELN, EMX1, ENTPD2, ERCC2, ERCC6L, ERICH1, EXTL1, FAM182B, FASTKD2, FBXO7, FGF16, FGF8, FSCN2, GABRQ, GADD45GIP1, GALR2, GEMIN7, GGTLC2, GIPR,
GJA5, GJA8, GJC2, GLP2R, GNGT1, GNRH2, GPC1, GRIN1, GRM2, GUCA1B, GUK1, HCG9, HCN2, HEYL, HIC1, HLA-DOA, HMGN5, HNRNPUL2, HOXA4, HOXA5, HOXA6, HOXB8, HOXD12, HS6ST1, HTR1D,
HTT, HUWE1, HYAL3, IDS, IGHA1, IGHG1, IKZF4, IL12A, IP6K1, JPH2, KCNH1, KCNJ4, KCNQ4, KIAA0232, KIDINS220, KIF2C, KLF15, KLHL36, KLK14, KRT3, KRT85, L3MBTL1, LFNG, LHX5, LILRA5,
LIMK1, LIPE, LMTK2, LOC100131532, LOC100505870, LOC80054, LRP3, LZTS1, MAP3K10, MAPK4, MAPK8IP1, MASP2, MAST1, MED27, MEIS2, MEST, MFAP3, MIF, MIR600HG, MPIG6B, MTSS2, MVK, MYH13, NCAPH2, NCOR2,
NECAB2, NFKB2, NFKBIL1, NOVA2, NPAS1, NR2C2, NRF1, NSDHL, NTN1, NTN3, NTSR1, NUP50, OPRL1, OR1F2P, OSBP2, OTUD7B, OXCT2, OXT, PAF1, PAX7, PAX9, PBOV1, PCDH1, PCDHB1, PCDHB12,
PCDHB13, PCDHGA1, PDE6A, PDPK1, PDX1, PIK3R4, PITX3, PKNOX1, PLEKHH3, POFUT2, POMP, POU2F2, POU3F1, PPIL6, PPP1R10, PPP2R5A, PRDM11, PRDM8, PRICKLE3, PRKAA2, PRKN, PRRX2, PSMD1, QPCTL, QRICH1,
RAI1, RARA, RGS6, RGSL1, RHOG, RPA3, RPL21, RTEL1, RXFP3, S100A5, SAA3P, SAFB, SENP5, SETD4, SHH, SIX5, SLC12A4, SLC18A3, SLC25A6, SLC26A1, SLC35A1, SLC35C1, SLC9A3, SLIT3, SMAD6,
SNX7, SPDEF, SQSTM1, SSTR1, SSTR4, ST20, STAM2, STMN3, SYT5, TAF1, TAS2R7, TFIP11, TLE6, TNK1, TNK2, TONSL, TPSD1, TRAF2, TRBV10-2, TRIM17, TRIM3, TRIM46, TRPC7, TSSK1B, UBAP2L,
UBE2B, UBE3C, UCP3, UGDH, ULBP1, USP5, UTF1, VAMP7, VNN3P, VSX1, VWA7, WDFY3, WDR25, WNT7A, XYLB, YIF1B, YIPF6, ZBTB7A, ZBTB7B, ZFP64, ZNF143, ZNF197, ZNF41, ZNF771, ZNF79
